Anaysis Striatum Cholinergic P11 GSE106389 1
Mus musculus, Enrichr library RNAseq Automatic GEO Signatures Mouse

Study: GSE106389
Set type: genes differentially expressed between conditions of a GEO RNA-seq study

Up-regulated or higher (250):
1500011B03Rik, 6820431F20Rik, Abhd14b, Acyp2, AI593442, Ankdd1b, Ap1s2, Ap3s1, Apoo, Arl5a, Armcx2, Arpp19, Arrdc3, Aste1, B230217C12Rik, B2m, Bach2, Bahcc1, Bbip1, BC052040, Bcap29, Bccip, Bcor, Bend6, Bmpr1a,
Brwd3, Ca10, Cbr4, Ccl28, Ccnc, Cdh7, Cdr1, Cep295, Cfap68, Cnot7, Cntnap2, Coq10b, Cox7b, Coxfa4, Cript, Ctxn2, Dazl, Dbi, Dcx, Dhx40, Dnajc15, Dnmt3a, Dph6, Dram2, Dynlt1b,
Efcab14, Eif2b3, Eif3m, Emc2, Emc4, Esd, Etaa1, Etfrf1, Etv1, Fam229b, Fam78a, Fam78b, Gabrg3, Gad1, Gins2, Gli3, Glmn, Glo1-ps, Gm10359, Gm12671, GM21967, Gm3650, GM43796, Gm4724, Gm9726,
Gng14, Gng8, Gpr75, Gse1, Gtf2a2, H2af-ps2, Hic2, Hif3a, Hmgn2, Hopx, Hprt1, Hrnr, Ids, Ifi208, Ifngr2, Immp1l, Ina, Irak1bp1, Itga4, Itm2b, Jcad, Kbtbd8, Kcng3, Kcnip1, Kcnj2,
Kcnq3, Kdg4, Kdm6b, Lamtor5, Lin28b, Lmbr1, Lmo2, Lmo4, Ly96, Fez1, Mbd6, Mcl1, Mcts1, Mcts2, Med21, Med6, Megf11, Mmgt2, Mn1, Mospd1, Mpc1, Mrpl42, mt-Atp6, mt-Co1, mt-Cytb,
mt-Nd4, mt-Nd5, Neto1, Nfatc3, Nkain2, Nop10, Npnt, Nsun3, Ntan1, Nup98, Omg, Onecut2, Pak1ip1, Pcdha4, Pde4b, Pex3, Pgam5, Pigp, Pip4p2, Pithd1, Pkig, Plagl2, Plgrkt, Pnp, Polr2k,
Pou2f1, Pou4f1, Prelid3a, Prr12, Psma3, Pus10, Qser1, Rab28, Ranbp2, Rap1a, Rbis, Rbm3, Rbms3, Reep1, Rfc5, Rfx7, Rheb, Rit2, Rnf227, Rpa3, Rpgrip1, Rpl22l1, Rpl39, Rps25, S100a1,
Sar1b, Sav1, Sccpdh, Scg5, Seh1l, Selenof, Serf1, Sh3gl3, Sh3glb1, Slc25a23, Slc25a46, Slc35g2, Slc72a1, Slc9a9, Smim18, Smim19, Sp1, Spaca6, Spcs1, Ssna1, St8sia3, Stc1, Stradb, Sumo2, Surf1,
Tab2, Tac2, Tbc1d19, Tcf7l2, Tet1, Tet2, Tet3, Thrb, Tm6sf1, Tma7, Tmem167, Tmem230, Tmem243, Tmem254, Tmem60, Tmsb15b2, Tmsb15l, Tnrc18, Trappc2, Trappc2l, Triqk, Trnt1, Tspan2, Txndc9, Ube2d2a,
Ube2e3, Ube2f, Umad1, Vps29, Vsnl1, Xk, Xrcc5, Yaf2, Yeats2, Ylpm1, Yod1, Zbtb34, Zc3hav1l, Zdhhc4, Zfhx4, Zfp28, Zfp418, Zfp606, Zfp664, Zfp788, Zfp82, Zfp945, Zfp955b, Zmynd12, Znrf2

Down-regulated or lower (250):
Nsun2, Pecam1, Cspg4, Ddx6, Grip2, H4c18, Rusc2, Grin1, Fndc5, S100a10, Hpf1, Akap12, Wnk2, Ppp1r26, Aatk, Nrbp1, Gm29013, Clip2, Gfod2, Tiam1, Apc2, Smarce1, Map1s, Ppme1, Nol6,
Carmil3, H1f4, Zfp777, Adcy6, Pcbp4, Usp19, Mxd3, Ppp1r12c, Klkb1, Lsm14b, Shfl, Nisch, Smarca4, Bms1, Lipe, Gaa, Samtor, Kcnh2, Dock10, Foxk1, Gnaz, Spen, Ttyh2, Slc39a2, GM15662,
Cdk10, Vgf, Cimip2a, Gpr162, Ncoa5, Chd5, Uggt1, Rhov, Tm2d3, Fhl3, Ahdc1, Cacnb1, Stox2, Timm13, Stx4a, Dusp23, Cep250, Gm9443, Gpc1, Ints3, Tzmp1, H3c6, Spryd3, Slit1, Tomm6,
Gm43960, Ppp1r37, Peli3, Sh2b1, Apbb1, Gcn1, Eml2, Bhlhe41, Paip1, Gm10295, Cep290, Vcp, Bod1l, Gm11225, Esrra, Map3k1, Atp1a1, Calb1, Palm, Sema6c, Brpf1, Rcan2, Rex1bd, Gpatch4, Bag6,
Sec61a1, Phkg1, Sbf1, Pde6a, Flywch1, Tmem259, Cdc42bpb, Ptprf, Map7d1, Golga4, Thg1l, Psmd3, H2ac18, Elfn2, 4930529C04Rik, Hnrnpm, Cul9, Ubr3, Ap2a1, Gm2223, Tom1l2, Ddx23, Gm45234, Ppp5c, Sympk,
Mdga1, Spr, Magee1, Pprc1, Drosha, Gm4034, Gm7389, Prpf40b, RP23-296K6.1, Slc39a1, 5730409E04Rik, Ndufa13, Tmf1, Aff4, Acin1, Plppr3, Iqcb1, Baz1b, Elavl3, Slx1b, Ctcfl, Nos1ap, Cacna1a, Dapk3, Rrbp1,
Kcnk12, H4c3, Lars2, Tor1aip1, Insyn1, Ssh2, Pex6, H4c4, Gm19087, Nfkbil1, Pabpn1, B3gnt2, Nucb1, Nuak1, Slc18a3, Mink1, Farp2, Ddx54, Cabp1, Rpn1, Usp5, Dnm1, Pik3r2, Chtf8, Eif4g1,
Cdkn2d, AW822252, Gm14117, Foxn3, Ppm1g, Gm27029, Rbfa, Ppp2r5b, Tssc4, Fam219a, Fasn, Ankrd11, Rtl5, Mast1, Rabgap1, Tmem132a, Mc1r, Asxl1, Jup, Atp6v0c-ps2, Sf3b4, Fam171a2, Gm42715, Tnpo2, Ptprn2,
Psmd4, Skic2, Zfp608, Pak2, Nacad, Eef1a2, Dnmt1, Nrxn2, Tmem87a, Fkbp2, Coro1c, Asb6, Sncb, Scaf1, Gm15542, Nat14, Ldb1, Lrp4, Prr15, Podxl2, Moap1, Hcn2, Magel2, Asap2, Taok2,
Dpysl2, Agpat4, Lysmd1, Dgkq, Mettl16, Mt3, Npffr1, Phrf1, H1f10, Comt, Galnt17, Ecsit, Lrrc47, Med16, Maz, Plau, Vash1, Ppfia3, Evpl, Sesn2, Tacc1, Stmn4, Golga2, Fyb1, Ptprs
